# Sulfallate

Organism: Homo sapiens
Source: Enrichr library LINCS L1000 Chem Pert Consensus Sigs
Set type: genes differentially expressed after treatment with a drug or compound
Resource: https://maayanlab.cloud/sigcom-lincs/#/Download

Up-regulated or higher (246):
ABCA8, ACSL1, ACTG2, ACTR3, ADAM19, ADAMDEC1, ADH1B, ADH1C, ADIPOQ, ADM, AHSP, ALAS2, ANGPT1, ANKRD46, ANXA10, AQP9, ARG1, ARHGEF6, ASCL1, ATP13A3, ATP8B4, BBOX1, BCL2A1, BEX1, C1QTNF3,
CA2, CALB2, CAMP, CCNB1, CD163, CD164, CD36, CD53, CDH3, CDHR1, CDK14, CDO1, CEACAM8, CEMIP, CFHR2, CHD7, CHI3L1, CHI3L2, CLC, CNIH1, CNR1, COL4A5, COTL1, CPQ, CRABP1,
CSF2RB, CTSC, CXCL10, CXCL11, CXCL12, CXCL8, CXCL9, CYP4F2, DACT1, DEFA4, DHRS2, DHRS3, DNAJA3, DST, EDEM3, EFEMP1, EIF2AK3, EIF5, ELANE, ELOVL2, EREG, EVI2A, EXOC5, F12, FABP4,
FAR2, FBN2, FCN1, FGF1, FILIP1L, FMO4, FNDC3B, FOXD1, FPGS, FZD3, GABRE, GABRP, GAP43, GATM, GBP1, GFAP, GGH, GNA13, GNAO1, GOLT1B, GPR37, GREM1, HACD3, HBD, HCLS1,
HMG20B, HMGCS2, HNMT, HP, HSD17B6, HSPA13, HSPA14, HTRA1, IKBKE, IKZF1, IL33, INSM1, IRF8, ITGB2, KDM3A, KLF9, KRT23, KRT7, LAP3, LGALS4, LIPG, LMAN1, LPL, LRRC40, LTF,
LXN, LYVE1, LYZ, MAGEA3, MAGEA6, MAN1C1, MEOX2, MINPP1, MMP12, MMP8, MMP9, MREG, MS4A1, MS4A3, MT1E, MT1H, MT1HL1, MT3, NCAM1, NDC1, NEBL, NMB, NMD3, NOX4, NUAK1,
OLFM4, P2RX5, PCK1, PCLAF, PEA15, PFN2, PHACTR2, PIGK, PLA2G2A, PLEK, PLEKHF2, PLIN1, PLK2, PLOD2, PMP2, PRKAR2B, PROM1, PRPS1, PRTN3, PSMD10, PSTPIP2, PTPN7, PTPRZ1, PXMP2, RARRES1,
REG1A, REG3A, RFTN1, RGS1, RGS13, RND3, ROBO1, RTN1, S100A8, S100A9, S100B, SCAMP1, SCD, SCYL2, SDC2, SELENOF, SELL, SERPINA3, SERPINB5, SHOX2, SKAP2, SLC12A2, SLC2A10, SLC2A5, SLC30A5,
SLC38A1, SLC4A1, SLC5A6, SMC1A, SORL1, SOSTDC1, SOX11, SPCS3, SPINK4, SPOCK2, SRGN, SRSF1, STOM, SYNE2, SYNM, TARBP1, TCN1, TDO2, TFRC, TGFBI, TGFBR2, THBS1, THBS2, TIA1, TMEM14A,
TMEM158, TMEM176A, TMEM176B, TMEM45A, TMT1A, TMX1, TNC, TNFRSF11B, TOX3, TRIM22, TRPS1, TSPAN6, TUBB2B, TXNDC9, VLDLR, VPS13C, WDR41, ZBTB38, ZDHHC6, ZIC1, ZNF107

Down-regulated or lower (247):
ABCC4, ACAD8, ADAMTS1, ADIRF, ADO, AFP, AGR2, AKR1C1, AKR1C3, ALDH1A2, AMDHD2, ANKRD11, APOBEC3B, AQP3, ARG2, ARPC1A, ASRGL1, ATF4, AXL, BAD, BGN, BIN1, BMP2, BRD4, CAPN2,
CASP10, CASP2, CEACAM6, CEBPA, CES1, CKB, CKLF, CLEC11A, CLGN, COL14A1, COL5A2, COL6A1, COL6A2, COMP, COX8A, CPM, CRCT1, CRIP1, CRISPLD2, CSGALNACT1, CSNK1A1, CST3, CTNND1, CTSV, CTSZ,
CX3CR1, CYP4B1, DEFB1, DEGS1, DKK1, DNAJC4, DTX4, DUSP5, DUSP6, DUSP7, ECM1, EDNRA, EEF1B2, EEF1D, EFNA1, EFNB2, EGFL7, EGR1, EIF1AY, ELF3, ELK3, ELN, ENDOD1, ENPP2, EPHX1,
ESR1, EYA2, FAM111A, FAM50A, FCGRT, FGFR3, FIP1L1, FIS1, FKBP2, FOLR1, FRMD4B, FRZB, FST, FTH1, FXYD2, GAB2, GAS6, GLB1L2, GLG1, GMPR, GPD1L, GPX1, GREB1, GSTM3, GSTP1,
GSTZ1, GULP1, HERC5, HLA-DQB1, HMOX1, HOXD1, HPGD, HPN, HSPA1A, IARS2, ID1, ID2, IGF1, IGFBP4, IGFBP6, IGHMBP2, IL6R, IMPA2, INAVA, IRAK1, ISG15, ISLR, ITM2C, JADE3, JUP,
KDM5D, KIF13B, KLK10, KLK11, KLK5, KRT5, LAPTM4B, LGALS2, LGALS3, LPIN2, MALL, MAMLD1, MAOA, MAP4K4, MAST4, MDK, MERTK, MSLN, MTM1, MX1, MXRA7, MYO5C, NAAA, NCOA2, NDRG1,
NDUFS8, NDUFV1, NECAB3, NFATC3, NINJ2, NINL, NKX3-1, NOTCH3, NR0B1, NRP1, NUTF2, NVL, NXN, ODC1, OLFML3, PACSIN3, PDE9A, PENK, PFKM, PLAAT3, PLEKHA5, PLLP, PLSCR3, PMEPA1, PPP1R9A,
PPP3CA, PQBP1, PRKCZ, PRSS3, PTP4A3, PYCR1, RAMP1, RBBP8, RBKS, RBM47, RBPMS, RHOD, RHOF, RNF144A, RPS4Y1, RPS5, RRAD, S100A11, SCGB1D2, SCGB2A1, SCUBE2, SDC4, SERINC5, SERPINB2, SERPINB6,
SFN, SFTPB, SIDT2, SIRT3, SLC16A5, SLC26A2, SLC3A1, SLC3A2, SLC7A5, SLPI, SMCO4, SNAP25, SOX17, SPINK1, SPINT2, SPR, SPRY1, SQSTM1, STEAP1, STK24, STK39, STT3A, STX18, SULT1C2, SYT1,
TAX1BP3, TBL1X, TFPI2, THY1, TIMM17B, TNFRSF1B, TNNC1, TNNC2, TNS1, TOMM34, TPSAB1, TPSB2, TSPAN4, TSPAN8, TXNRD1, UBXN1, UPP1, USP13, WFDC2, ZDHHC11, ZNF185, ZNF395
